Set: LJP005 BT20 24H-nilotinib-0.37
Species: Homo sapiens
Database: Enrichr library LINCS L1000 Chem Pert
Set type: genes differentially expressed after treatment with a drug or compound
Resource: https://clue.io/

Up-regulated or higher (38):
AMIGO2, AREG, CA2, CD52, CDCA4, CIRBP, COG2, CSRP1, DDX17, DNTT, DST, EFEMP1, EGFR, EREG, ETV5, FHL1, FOSL1, HMGCS2, IER5, JUN, KLF4, KLF6, LIF, MFAP5, MGLL,
MT1F, MT1X, MYH11, PALLD, PPIF, PRDX2, RAB11FIP1, RBM3, RUBCNL, TGM2, TRIL, XIST, ZNF423

Down-regulated or lower (40):
PDGFRA NRIP3 FOLH1 DDX3Y GLUL KRT13 AQP3 NQO1 HMGB3 SERPINA1 CP TSC22D3 PLAAT4 KRT15 BZW2 TMEM47 NSDHL KRT5 ARID4B FLRT3 MMP7 NR2F2 PFKP CEP55 ALDH3A1
SPP1 ITM2A HMOX1 CFB ALCAM RARRES1 RPS4Y1 PRKAR2B GABRP TFPI TCAF1 COL6A3 CETN2 DHRS2 SACM1L
